Gene list: Genes Up-Regulated In Brain Vs Spinal Cord Derived OPCs From E13.5 Mouse Embryos PMID30078729
Species: Homo sapiens
Database: Enrichr library HDSigDB Human 2021
Study: PMID:30078729
Set type: gene signatures collected for Huntington's disease research
Resource: https://www.hdinhd.org/

Genes (621):
ABCB1, ABCB4, ABCD2, ABCG5, ABRACL, ACE, ACSBG1, ACVR1C, ADAMTS18, ADAMTS3, ADAMTS8, AGBL1, AIM2, ALDOC, ALPL, ALX1, ALX3, ALX4, ANKRD45, ANO3, ANXA1, APBB1IP, APOD, AQP1, ARC,
ARHGAP19, ARL4D, ARL6IP1, ARSJ, ARX, ASCL1, ASF1A, ASPM, ASRGL1, ATP10B, AUNIP, AURKA, AURKB, B3GNT5, BARD1, BATF, BCAN, BCL11B, BCL6B, BFSP2, BIRC5, BPGM, BRCA1, BTG2, BUB1,
BUB1B, C1QTNF7, CA14, CA2, CA8, CACNG8, CALB1, CALB2, CALCR, CAMK2A, CBR1, CCDC177, CCDC3, CCK, CCKAR, CCN1, CCNA2, CCNB1, CCNB2, CCND1, CCND2, CD82, CD9, CDC20, CDC25C,
CDC6, CDCA2, CDCA3, CDCA5, CDCA7, CDCA7L, CDCA8, CDH19, CDK1, CDKN2C, CDKN3, CDO1, CDON, CDV3, CELSR1, CENPF, CENPM, CENPQ, CENPW, CEP55, CFAP54, CHAF1B, CHEK1, CHRDL1, CHRM1,
CITED1, CKAP2, CKAP2L, CKS1B, CKS2, CLSPN, CNRIP1, CNTN1, CNTNAP3, CNTNAP3B, CNTNAP3C, COL19A1, CPAP, CPED1, CRAMP1, CRYM, CSPG4, CXXC1, DAZ1, DAZ2, DAZ3, DAZ4, DAZL, DBF4, DCT,
DCTPP1, DDAH1, DDR1, DENND11, DGKG, DHFR, DHFR2, DHH, DHX8, DIO3, DKK1, DKK2, DLGAP5, DLX1, DLX2, DLX6, DLX6-AS1, DMRT3, DMRTA1, DMRTA2, DNAJC9, DNPH1, DPY19L2, DPY19L2P1, DPY19L2P2,
DTL, DUSP14, DUSP5, DUSP6, DUT, DYRK3, ECT2, EDA2R, EDAR, EFCAB11, EFCAB6, EFEMP1, EGR2, ELOVL2, EMB, EME1, EMILIN2, EMX1, EMX2, EMX2OS, ENO4, EOMES, EPHA5, EPYC, ERCC6L,
ERMN, ESCO2, ETV1, ETV4, ETV5, EVA1C, EXO1, EZR, FAM111A, FAM162B, FAM167A, FAM174B, FAM241A, FAM81A, FBXO40, FBXO48, FBXO5, FEN1, FEZF1, FEZF2, FGD3, FIGNL1, FILIP1, FLRT3, FMO1,
FMO4, FOXG1, FOXJ1, FOXO6, FRAT1, FRAT2, FREM1, FRRS1, FRZB, FSBP, FZD5, FZD8, FZD9, GABRA1, GABRA2, GABRB1, GALNT6, GAS2L3, GATA6, GBP1, GBP2, GBP3, GCA, GDA, GDNF,
GGT5, GINS1, GLB1L2, GLDC, GMNN, GNRH1, GPC4, GPD1, GPM6A, GPR17, GRHL3, GRIN2C, GRM1, GRM4, GSX1, GSX2, GTSE1, GUCY1A1, GUCY1B2, H2AC4, H2AC7, H2AC8, H2BC10, H2BC11, H2BC13,
H2BC21, H2BC4, H2BC5, H2BC6, H2BC7, H2BC8, H3C13, H3C14, H3C15, HAPLN1, HASPIN, HAT1, HELT, HEPH, HEY1, HK2, HLA-DQB1, HLA-DQB2, HMGB2, HMGN5, HMMR, HNRNPA1, HNRNPA1L2, HNRNPA1L3, HPGD,
HRH3, HRNR, HROB, HSPB8, HTR1F, HTR3A, HUNK, ID4, IL33, INKA2, INSIG1, INSM1, IRS4, ISL1, ISLR2, ITGA11, ITGA6, ITGB8, JPH1, KBTBD7, KCNA2, KCNF1, KCNG1, KCNG3, KCNH3,
KCNIP3, KCNJ5, KCNN4, KCTD14, KDR, KIF11, KIF14, KIF20A, KIF22, KIF2C, KIF4A, KIF4B, KITLG, KNSTRN, KPNA2, LANCL3, LDHA, LFNG, LHX2, LHX6, LHX8, LHX9, LINC-PINT, LIPG, LITAF,
LIX1, LMO1, LMX1A, LNX1, LRCH4, LRR1, LRRC18, LRRC23, LRTM2, MAB21L3, MAD2L1, MAFF, MAMDC2, MASP1, MATN3, MBOAT1, MC4R, MCAM, MCM10, MCM3, MCM5, MELK, METTL21C, MFNG, MIR670HG,
MIR9-2HG, MIS18A, MKI67, MLC1, MLF1, MLF2, MMD2, MME, MND1, MNS1, MOB3B, MOGAT2, MPPED1, MSRB3, MSX1, MSX2, MT1X, MT2A, MT3, MYB, MYBL2, MYCN, NAPEPLD, NCAPG2, NDC80,
NDP, NDUFAB1, NEB, NEK2, NELL2, NES, NEUROD2, NEUROD6, NEUROG1, NEUROG2, NGF, NHLH1, NIM1K, NKX2-1, NPAS1, NPHS2, NPNT, NPY2R, NR2E1, NRARP, NTNG2, NUF2, NUSAP1, NXPH3, NXT1,
OCA2, OIP5, OLIG1, OLIG2, OOEP, OPTC, ORC1, OTUD1, OTX1, OTX2, PALMD, PANTR1, PARPBP, PAX6, PBK, PCGF5, PCLAF, PCNA, PCOLCE2, PDE8A, PDLIM1, PDZPH1P, PHF19, PIK3AP1, PIMREG,
PIPOX, PITX3, PIWIL4, PLA2G4A, PLAAT3, PLCXD2, PLPPR4, PLPPR5, PMEL, PNMA1, PNMA5, POLR1B, POU3F1, POU3F3, PPP1R14B, PPP1R16B, PPP1R1B, PRC1, PRDM16, PRDM16-DT, PRKG2, PROKR1, PROKR2, PRRX2, PRSS1,
PRSS2, PRSS3, PRSS3P2, PSAT1, PSRC1, PSTPIP2, PTGDR, PTGS2, PTHLH, PTPRZ1, RAB7B, RADX, RAN, RANBP1, RASAL1, RASGRP1, RASL11A, RBM20, RBM43, RERG, RFX4, RGCC, RLBP1, RNF144B, RNY1,
RPH3A, RPRM, RRAGB, RRM1, RRM2, RSPO1, RSPO3, RTKN2, RTL5, RTN4RL2, RUMY1, RUMY2, RUMY3, RUMY4, RWDD3, RXFP3, S100A3, S1PR1, S1PR3, SACK1D, SAMD3, SAP30, SAT1, SCD, SCN11A,
SCN5A, SEL1L3, SEMA3A, SERTM1, SFRP1, SGO1, SGO2, SHC3, SHC4, SHCBP1, SHH, SHISA2, SHISA8, SHMT1, SIM1, SIX2, SIX3, SKA3, SLAIN1, SLC16A1, SLC17A7, SLC17A8, SLC18A2, SLC1A5, SLC25A13,
SLC29A1, SLC35F1, SLC35G1, SLC44A5, SLC6A15, SLC6A17, SLFN11, SLFN12, SLFN12L, SLFN13, SLITRK2, SMPDL3B, SOX1, SOX1-OT, SOX10, SOX11, SOX2, SOX2-OT, SOX3, SOX5, SOX6, SOX9, SP8, SP9, SPC24,
SPC25, SPDL1, SPRY1, SPRY4, SSTR2, SSTR3, STARD4, STC2, STK33, STON2, SUV39H2, SYBU, SYCE2, SYPL2, SYTL5, TBR1, TBX15, TBX18, TEKT1, TEX30, TFAP2C, TFAP2D, TIAM2, TJP3, TK1,
TLE6, TM4SF1, TMEM108, TMEM238, TMEM51, TMEM74, TMEM97, TMEM98, TNFAIP6, TNFRSF12A, TOP2A, TOR3A, TP73, TRIM59, TRIP13, TRPA1, TRPC4, TSHR, TUBA1A, TUBA1B, TYMS, UBE2C, UBL4B, UHRF1, ULBP1,
ULBP2, ULBP3, UNG, USP1, USP44, VAX1, VEPH1, VIPR1, VIPR2, VWA5B1, WEE1, WFDC2, WNT3, WNT3A, WNT7A, WNT8B, XK, XPNPEP2, XYLT1, ZBTB18, ZNF367
